# COQ6

Organism: Homo sapiens
Source: CM4AI KOLF21J CRISPRi Gene Perturbation Atlas, Harmonizome

Up-regulated genes (260):
CNTN6, SMLR1, KLHL35, SLC9D1, NIPAL4, CHCT1, PSPN, RPL3L, WDR41, CLCN6, DYDC1, PLCZ1, PRICKLE1, PDF, LRG1, GLT8D2, CERS3, IRAG2, GIP, POLR1B, PAX7, MFAP5, COL6A5, KCNJ5, ALX3,
GNG5B, MRC1, EML3, TMEM232, HARBI1, DRICH1, PLA2G5, TMEM81, BLOC1S1, CHL1, AZU1, TDRD9, AKR1B15, GSTM2, TFPI, POTEF, BAIAP3, PRR18, SIX6, GBA1, ZDHHC6, PSMA8, AMER2, PLCD4, TGM2,
SYNDIG1L, PIWIL1, ADCYAP1, DHX8, MCRIP2, LRRC8E, KDELR2, CDKN2B, NKPD1, KCNS1, MORF4L1, TYRP1, NUTM2D, LOC122539214, NUDT18, GPR55, MEFV, PRTN3, LSMEM1, C9orf57, ATP13A4, IRX4, ZNF510, PRAM1, ECM2,
BCL2L15, FBXO7, TBXA2R, SHARPIN, ADAMTS1, PDE6A, C15orf40, GTF2H2C, SERPINA11, ZC3H7B, BCO1, NANOS3, CFAP119, PCDHGA11, CLEC4C, CCDC97, MOB3B, TNFRSF1B, RPL7A, EEPD1, STK25, SLC9C2, MBOAT4, TMPRSS11F, KPNA7,
PLET1, DMRTB1, MFSD6L, NR4A3, COL9A2, HLX, ZNF593OS, PRICKLE4, SLC2A9, CIROZ, KLHL10, MT1X, TSKS, POM121L2, TNFRSF13B, PTH, GPRC6A, SPHK1, SLC25A22, ACTL10, LAMP3, FETUB, CMKLR1, PRL, SLC6A13,
P2RY13, KLF4, SYCP1, LRRC10B, TAF9B, PRELP, B3GALT4, NXPH4, SMIM9, FOXR1, DLX4, HES3, ACP4, C9orf50, GRAMD2A, HKDC1, PDGFA, PHF24, CORO6, GH1, GPSM3, ATOH7, LRRN4, CD22, GALNT15,
GDF7, CLEC4A, POSTN, SURF6, SHMT1, B3GNT3, PAX6, RNF40, GABRD, KRTAP4-9, FGF10, C1QL3, TMPRSS4, SERPINA5, KCNS2, ATP5MGL, RPL30, GRAPL, NUPR1, RGPD2, VSTM2A, IFT70B, EBF4, DHRS9, CUL7,
SLC16A8, CLEC12A, CIMIP7, FAM167B, PCDHB4, PRELID3B, HPCAL4, VSX2, KDM4A, GSDME, NUTM2A, R3HDML, ANKRD22, NOTCH2NLB, REEP6, CCDC83, BRICD5, GRIN3A, EPN1, CDH19, HAMP, SFXN2, SPMAP2L, CYP26A1, CD8B,
MS4A12, CMBL, SPMIP4, ZNF454, GOLT1A, GBP5, RPL27, DDX47, IRGM, NT5C1B, RPL23, NLRP14, SMARCB1, RLN1, CHD5, DRD4, RLBP1, MILR1, CEBPG, ROBO4, BCAT1, PEX12, CCL5, SLC6A4, TBC1D26,
C2CD2L, EP400, HES4, PCDHGA9, THSD8, STAP1, WFDC13, FNDC1, IL18R1, SF3B6, ZSWIM9, PRSS48, TIMD4, SLC22A25, ACTR3C, MAD2L2, CELF3, TG, TMEM156, WNT8B, SYT5, C9, KRAS, SLC35B3, CEBPZ,
SECTM1, CATIP, VCX3A, STPG1, CD8A, ASIC4, UBAC1, ATP1A4, RACK1, C19orf47
